BE-48-TM93_0.01uM
Homo sapiens, Harmonizome dataset NIBR DRUG-seq U2OS MoA Box Gene Expression Profiles

Dose=0.01uM, Seratrodast, Prostanoid TP Antagonists targeting TBXA2R (Novartis, 2449)

Link: https://pubchem.ncbi.nlm.nih.gov/compound/2449
Set type: drug perturbation
Association: gene-drug perturbation associations by differential expression of gene following drug perturbation
Measurement: gene expression by RNA-seq

Increased expression (35):
FAU, RPS14, RPS29, RPL37A, COX8A, ATOX1, RPL18A, NDUFA11, MYL6, RPL18, S100A2, ROMO1, RPS16, GSTP1, RPS5, CCT7, EIF5AL1, C19orf33, ATP5F1E, UBC, RPLP1, POLR2L, RPL38, RPS10, LGALS1,
RPS11, MYL2, RPL35A, RPS27, SSR4, HMGA1, MYL12B, MRPL14, COX5B, SNRPD2

Decreased expression (11):
DHRS2, GLB1, ARF6, NONO, DNAJC5, DYNC1H1, UBL4A, ATRX, CEBPG, NDN, PKM
